Gene list: CTNNB1 KO mouse GSE9629 sample 999
Species: Mus musculus
Database: Enrichr library Gene Perturbations from GEO
Study: GSE9629
Set type: genes differentially expressed after knockdown, knockout, mutation or overexpression of the named gene
Resource: http://www.ncbi.nlm.nih.gov/geo/

Up-regulated or higher (331):
Tspan3, Ufc1, Kctd12, Asah1, Tubb2a-ps2, Rps4l, Prdx2, Grn, Ndufc2, Zc3h14, Nuf2, Naxe, Evi5, LOC100505062, Tmem14c, Cdkn1c, Rad21, Rps27a, Snrpd2, Psma5, Rps11, Eif3e, Hmgb3, Paip2, Fabp5,
Erh, Pdcd4, Ndufa12, Vim, Dap3, Skp1, Cd24a, Banf1, Cmas, H2az2, F630007L15Rik, Col3a1, Cenpc1, H2bc4, Rps6-ps2, Rpl8, Tgfbi, Ywhaz, Marcks, Cbfb, Srsf5, Iigp1, Itm2a, Cct6a, Ptn,
Ubc, Nnat, Btg1, Snx17, Polr2k, Orc6, Rbbp7, Eif4a1, Ahsp, Tnni1, Svbp, Ca2, Pls3, Crabp1, Eef1a1, Rbmxl1, Apoe, Tdp2, Tmem254, Myl1, Snx6, Zfp386, Taf9-ps, Qdpr, Postn,
Rab5a, Cdc42, Pfn2, Adnp, Shisa4, Spin1, Sh3bgrl, Snrpb2, Rheb, Ubb-ps, Rhoj, Akr1a1, Actg1, Lamtor1, Khdrbs1, Romo1, Tmem234, Tubb5, RAB1, Hba-x, Meox1, Tsc22d1, Cnn3, Ngdn, Rpl26,
Actn3, Psmd6, 6720475J19Rik, Zfp322a, Meis2, Efhd2, Tpm4, Dctn6, Gas1, Ddit4, Ncapd2, Cxcl13, Klhl9, Mad2l1, Atp6v1d, Dhx36, Gm10268, Rpgrip1, Kdelr2, Ifitm2, LOC100504949, Csde1, Ramac, Tab2, Rsph3b,
Eci2, Ptp4a2, Ddx3x, Sesn3, Laptm4b, Tnnc1, Cbx3, Acta1, Rdx, Rtraf, Hbb-b1, Hbb-bh1, Ppp4c, Sox11, GM3601, Hba-a2, Snrpe, Glul, Cirbp, Swi5, Vps35, Mgp, Psmb7, Clic1, Hnrnpk,
Pclaf, Noazfp, Foxd1, Ndufs6, Morf4l1-ps1, Gm7536, Gm5805, Anp32e, Agtr2, Rps6, Clns1a, Morf4l1, Prmt1, Rbm3, H1f0, Hmgn3, Ebf3, G3bp2, Anapc13, Psma7, Cops6, Sumo3, Actb, Rgs5, Septin7,
Sulf2, Actc1, Rps15a, Pfdn6, Capza1, Fap, Phgdh, Prdx1, Arpc2, Srsf3, Snapin, Ftl1, Ptprf, Nrep, Aplnr, Actr10, Rpl22l1, Prxl2a, Pcbp2, Eif3k, Calm2, Rab6a, H2az1, Sfr1, Bsg,
Tecr, Arl6ip1, Pdap1, Gpx1, Igf1, Hdgfl3, Fus, Uri1, Sfrp2, Shisa3, Sat1, Nudcd2, Naca, Snhg6, H4c3, Gm6756, Itm2b, Ddx6, Chmp4b, Psmb4, Basp1, Smarce1, Sf3b1, Arl3, Alas2,
Dek, BC100530, Lonrf1, Rbbp9, Ftl2-ps, Rbm7, Rps5, Jpt2, Cfl2, H3f3b, Tmsb15l, Rps20, Pkdcc, S100a8, Bod1, Crabp2, Atp5po, Tdg, Ptma, Nckap1, Cat, Tipin, Mfap3, Ndufa13, Set,
Eid1, Gm19579, Cep20, Dstn, Prpf19, Cox7a2l, Dnaja2, Efemp1, Ncapg2, Selenop, Ppia, Ccdc80, Arrdc3, Tubb2b, LOC100505088, Glod4, Mylpf, Sod1, Srp54a, Cpe, Trir, Myh3, Nr2f1, Ndufa3, Saraf,
Bpnt2, Laptm4a, Pomp, Stmn1, Stk25, Arpc3, Gm4076, Ctnnb1, Higd2a, Dnajc7, Rhoq, Wdr82, Hat1, B230214O09Rik, Xist, Hadh, Ube2s, Morf4l2, Fstl1, Esd, Atp5pd, Hmgb2, Gdi2, Eif2s3x, Crh,
S100a10, Col1a2, Hdac1, Rps9, Mocs2, Gtpbp4, Mapre1, Tmsb4x, Ndfip1, Park7, Islr, Kcnj11, Hnrnpab, Bcl2l11, Eif2s2, Atp5f1a, Exosc9, Zbtb12, Egfl6, Zfp503, Hbb-y, Mtif2, Tceal9, Olfml3, Capn6,
2700079J08Rik, Dynlrb1, LOC100503721, Ywhaq, Tuba1a, Zcchc9

Down-regulated or lower (269):
Mthfd1l, Wnt4, Rps18-ps6, Pus7, Ajuba, Rplp0, H3f5, Gm6788, Arid1a, Ero1a, Hmgb1, Tma7, Plk1, Eif1, Cct8, Eno1, Ubr4, Atp1b3, Snhg4, Rpl35, Dnajc10, Fkbp3, Fndc3c1, Supt16, Gdnf,
Alad, Gm2710, Dnmt1, Akap12, Snrpa1, Snrpa, Plac8, Serpinh1, Mybbp1a, Hmgb1l, Mif, Cyb5a, Rpl34, Tead2, Fh1, Rplp2, Tpt1, Gm12191, Cacybp, GM19558, Rps8, Rbm45, Eef2, Tpi1, Tmem87a,
Rpl23a, Rpl28, Rps19, Atic, Foxc2, Cox6a1, Nudc, Ptov1, Dazap1, 9630010G10Rik, P4hb, Rps3a1, Gm9790, Rpl36, Calr, Ctdspl, Gstp1, Utp4, Gnl3, Gm10221, Hmgn2-ps1, Sec61g, AU020206, Frg1, Nnt,
Rpsa, Scd2, Gm12481, Pdia3, Canx, Ppid, LOC100044627, Hey1, Rpl36al, Hsph1, Hspa5, Pgam1, Ppa1, Prpf8, Fasn, Atp5mc3, Rpl27, Rrm2, Rps10, Hk2, Srsf9, Gar1, Pkm, Wtap, Rpl31-ps12,
LOC100048552, Cxxc5, Ndufa2, Carm1, H19, Serf2, Erp29, Apex1, Rpl22, Arhgdia, Rpl37rt, Kdm2b, Rnf145, Xpo1, Pabpc4, Glo1, Uhrf1, Stub1, Six2, Zfp423, Parp2, Uncx, Rpl14, Anp32b, Atp5pf,
Fam162a, Eno1b, Pfkl, Cox7a2, Gm10269, C1qbp, Ube2c, Selenoh, Trim28, Tpbg, Fn1, Dynll1, Hspd1, Rpa1, Nt5dc2, Rps27l, Gapdh, Pttg1, Rplp1, Pxdn, Nme1, Cachd1, Bckdhb, Tbcb, Tomm5,
Gm10335, Mtm1, Rpl32, GM19420, Phb2, Gng5, Maged1, Gm3150, Mogs, Golt1b, Tkt, Cited2, Pisd, Ccnd1, Cpne1, Snrpg, Erdr1x, Atp5me, Hmcn1, Ngrn, Sqle, Igfbp4, Magoh, Ndufb5, Snrpd1,
Col1a1, 1810009A15Rik, Gm8225, Zfp598, Eif4a2, Gja1, Pcbp1, Gm10709, Pgk1, Isyna1, 1110038B12Rik, Fat1, Pdgfrb, Psat1, Krtcap2, Rpl24, Eif3b, Rpl3, Crym, Hspe1, Stip1, Rpn1, BC023969, GM20253, Cfl1,
AI506816, Ndufs5, Npm1, Rps25, Timm17a, Rpl23, Col4a2, Ipo9, Rnf44, Rps21, Bms1, Senp3, Ruvbl2, Flna, Fau, Dctpp1, Ahcy, Hsp90b1, Srm, Cox6c, Eif2s1, Rps27rt, Cad, Slc25a5, Rpl17-ps10,
Pcna, Rpl18a, Chordc1, Fbn2, Ttyh3, Psmb5, Gnb1, D17H6S56E-5, Cks2, Hebp1, Col4a1, Hmga1b, Selenow, Mrfap1, Tfdp1, Mrpl39, Rpl17, Rpl19, H2ax, Pprc1, Pcbp4, Nsun2, Ldha, Aldoa, Ap1s3,
Gm4354, Hdgf, Fbl, Gsta4, C1qtnf12, Ranbp1, Rpl10a, Rps13, Atp10d, BC094435, Hnrnpa3, Eif3i, Pfn1, Rps12, Hsp90aa1, Rack1, Tcp1, Macroh2a1, Tmem230
